Organism: Homo sapiens
Source: Harmonizome dataset Tahoe Therapeutics Tahoe 100M Perturbation Atlas
Set type: drug perturbation
Association: gene-drug perturbation associations by differential expression of gene following drug perturbation
Measurement: gene expression by RNA-seq

Increased expression (65):
- SPARC (secreted protein acidic and cysteine rich)
- FN1 (fibronectin 1)
- DST (dystonin)
- SEPTIN9 (septin 9)
- FMN1 (formin 1)
- IMMP2L (inner mitochondrial membrane peptidase subunit 2)
- MSN (moesin)
- SPAG9 (sperm associated antigen 9)
- CTNNA1 (catenin alpha 1)
- PRKCSH (PRKCSH beta subunit of glucosidase II)
- LOXL2 (lysyl oxidase like 2)
- TPM3 (tropomyosin 3)
- POTEF (POTE ankyrin domain family member F)
- RIGI (RNA sensor RIG-I)
- B2M (beta-2-microglobulin)
- PALM2AKAP2 (PALM2 and AKAP2 fusion)
- ROBO1 (roundabout guidance receptor 1)
- ZC3H11A (zinc finger CCCH-type containing 11A)
- ZMYND8 (zinc finger MYND-type containing 8)
- GOLGA4 (golgin A4)
- SLC44A1 (solute carrier family 44 member 1)
- MGAT5 (alpha-1,6-mannosylglycoprotein 6-beta-N-acetylglucosaminyltransferase)
- CSNK1A1 (casein kinase 1 alpha 1)
- AKAP9 (A-kinase anchoring protein 9)
- SBF2 (SET binding factor 2)
- IFITM3 (interferon induced transmembrane protein 3)
- MT2A (metallothionein 2A)
- TXNIP (thioredoxin interacting protein)
- CCNL1 (cyclin L1)
- FHIT (fragile histidine triad diadenosine triphosphatase)
- NPAS2 (neuronal PAS domain protein 2)
- NFAT5 (nuclear factor of activated T cells 5)
- GPC6 (glypican 6)
- ACTN4 (actinin alpha 4)
- SLC12A2 (solute carrier family 12 member 2)
- PGK1 (phosphoglycerate kinase 1)
- PDE10A (phosphodiesterase 10A)
- PPFIA1 (PPFI scaffold protein A1)
- GMDS (GDP-mannose 4,6-dehydratase)
- ITGB1 (integrin subunit beta 1)
- MAGI2 (membrane associated guanylate kinase, WW and PDZ domain containing 2)
- ENO1 (enolase 1)
- SERPINA1 (serpin family A member 1)
- IGFBP5 (insulin like growth factor binding protein 5)
- ZBTB20 (zinc finger and BTB domain containing 20)
- SERPINE2 (serpin family E member 2)
- NALF1 (NALCN channel auxiliary factor 1)
- PDLIM5 (PDZ and LIM domain 5)
- MKLN1 (muskelin 1)
- FTH1 (ferritin heavy chain 1)
- HSP90B1 (heat shock protein 90 beta family member 1)
- SETD5 (SET domain containing 5)
- FNDC3A (fibronectin type III domain containing 3A)
- SQSTM1 (sequestosome 1)
- NSMCE2 (NSE2 SUMO ligase component of SMC5/6 complex)
- MEF2A (myocyte enhancer factor 2A)
- LOC102724023 (glutamine amidotransferase class 1 domain containing 3B)
- HSP90AB1 (heat shock protein 90 alpha family class B member 1)
- NIPBL (NIPBL cohesin loading factor)
- HSPA5 (heat shock protein family A (Hsp70) member 5)
- SRPK2 (SRSF protein kinase 2)
- KDM5B (lysine demethylase 5B)
- AP3B1 (adaptor related protein complex 3 subunit beta 1)
- LDHA (lactate dehydrogenase A)
- TMSB10 (thymosin beta 10)

Decreased expression (64):
GAPDH TPT1 PABPC1 CD55 GPRC5A EFNA5 MYO1E HMGA2 MAP4K4 CANX ERRFI1 PLCB1 P4HA1 ERO1A ANXA2 RPS6 HNRNPC NDRG1 EGFR ALCAM ACTG1 PTK2 HSP90AA1 ESYT2 PRKCA
ASPH DCBLD2 TTC3 IGFBP3 MYOF GBE1 PTMA FLNB SERPINE1 SEMA3A PDE4D AGAP1 ERC2 BRIP1 EEF2 YWHAZ PITPNC1 IFIT2 LRP1B RBPJ MON2 FNDC3B PRELID2 TRIO EIF1
KCNMA1 HERC4 ABL2 ATP2B1 KMT2E DSCAM OGA RTN4 VIM CHD9 MAML3 ZFAND3 LMO7 PARD3

Gene set: Betamethasone dipropionate_NCI-H596
Betamethasone dipropionate perturbation in NCI-H596 cell line (Tahoe Therapeutics)
